Organism: Mus musculus
Source: Enrichr library Drug Perturbations from GEO
Set type: genes differentially expressed after treatment with a drug or compound
Resource: http://www.ncbi.nlm.nih.gov/geo/

Up-regulated or higher (350):
Per2, Clip4, Cntfr, Gabrg1, Smndc1, Hcn1, Sirpa, Usp1, Rock1, Ggnbp2, Commd4, Stx1a, Ythdf2, Ptbp3, Syt4, Nr1d2, Kif5b, Alad, Cadps, Grin1, Polr2h, Vamp1, Adam11, Nr1d1, Syn2,
Sh3bgrl, Eif3j1, Gnb1, Psmd3, Rnft1, Abcg2, Arih1, Elavl2, Ap2b1, Sh3gl2, Adi1, Zfp385a, Srp68, C4a, Ilf2, Hint1, Ahr, Ppp1cb, Actb, Ythdc1, Zfp746, Arf3, Serinc3, Cd99, Lyz2,
Frmd6, Mrps15, Ccn3, Dtna, Slc60a1, U2surp, Grk2, Tubgcp3, Amy1, Adar, Hsd11b1, Arf5, Timp2, Pno1, Ilf3, Fibp, Ccng1, Ppm1a, Tymp, Arglu1, Utp4, Sult4a1, Zbtb45, Ppm1g, Tank,
Mob2, Eps8, Med12l, Aqp4, Lats2, Rnf112, Sgip1, Gga1, AI646383, Zfp62, Atp13a2, Elof1, Ergic2, Kcnb1, Cpeb2, Arfrp1, Twf2, Prkcg, Gria1, Slc2a1, Xbp1, Spns1, Bckdha, Klf9, Lrp1,
Ptgs2, Lgalsl, Sacm1l, Cyb5a, Nudt4, Syt1, Tprg1l, Dpm1, 2610042L04Rik, Hsd17b11, Cldn25, Cdk5r1, Akap9, Ndrg3, Dffa, Clvs1, Pnck, Nfix, Nr3c1, Gt(ROSA)26Sor, Psma6, Kcna1, Cstf2, Napb, Ap2a2,
Pacrg, Ugt8a, Rgs14, Msmo1, Camp, Pgls, Smarcc1, Usp22, Zkscan14, Chchd7, Cebpd, Pfkl, Rnd2, Eif2b1, Ppa2, Fut9, Gapdh, Ngp, Drc5, Nr4a2, Timm44, Chrm1, Rbck1, Dbp, Nfe2l2,
Snrpd2, Nrbp2, Adissp, Msrb1, Ppp3ca, Rbm3, Nsf, Dld, Abcb9, Sc5d, Ier2, Dohh, Atg16l1, Dhcr7, Anp32a, Phldb2, Mettl5, Phyh, Zfp322a, Ap2a1, Atp1b2, Tm9sf2, Peli1, Snx13, Ifit3,
Cops3, Gcsh, Hnrnpc, Phf23, Dbt, Spart, Ogdh, Pcm1, Nr4a1, Rnaset2a, Gsto1, Rgs4, Gpr137b-ps, Zfp68, Herc2, Srebf1, Trip12, Cebpz, Vdac3, Igf1r, Phlda1, Dnajc10, St3gal3, Epas1, LOC674800,
Ssna1, Dcun1d5, Cic, Tcf4, Pou3f3, Atp6v0a1, Tsc22d4, Mrpl58, Maz, Smad4, Stx6, Frg1, Csnk1e, Ccnd2, Kitl, Trappc12, Psmd6, Pspc1, Ccdc6, Sod1, Sos2, Rab4b, Camk2d, Cand1, Pradc1,
Sncb, Eny2, Ptdss1, 2310061I04Rik, Parg, Ftl1-ps2, Egr2, Kcnma1, Mrps33, Slc22a23, Phka2, Pdcd4, BC031181, Gm2897, Mef2c, Sgk1, Zfp276, Selenoh, Mgst1, Magoh, Ptges2, Trak2, Alcam, Rap1gap, Ifngr2,
Ogfod2, Ppp2ca, Rap1a, Avp, Zfp260, Kif5c, Map2k5, Per1, 4930453N24Rik, Rpl22l1, Ssu72, Lxn, Junb, Kif1a, Wdr77, AI413582, Hmgn2-ps1, Cnih1, Arhgap21, Wdr26, Camk2a, Dyrk1a, Ivns1abp, Ahnak, Cplx2,
Sar1b, Cdc5l, Bod1l, Ly6a, S100a9, Zfp53, Marchf7, Arfip2, DXErtd242e, H1f10, Zbtb35, Snn, Pcsk1n, Taf1c, Pcbp4, Sh2b3, Srsf2, Ap3s1, Rabggta, Rasal1, Ca8, Adcy6, Hnrnpl, Meis3, Nsdhl,
Stk39, Rreb1, Bpnt2, Spp1, Irgm1, Mapk9, Bhlhe40, Coch, Ache, Rap1gds1, Kif2a, G6pd2, Trnt1, Akt1, Gabra3, Slc30a9, Akr7a5, Ganab, H2bc21, Hars1, Shoc2, Irak1, Tm2d1, Zfp36l1, Parp8,
S100a8, Sf3b1, Crym, Zdhhc5, Gnpnat1, Spred2, Vamp2, Bcas3, Dhx36, Leng8, BC094435, Gm4354, Smap1, Arhgef1, Usp33, Ttc14, Rad9a, Cdh2, Lrrc58, Ammecr1l, Zfp148, Pds5a, Hnrnpr, Timm22, Sowahc

Down-regulated or lower (250):
2810025M15Rik, A4galt, Aamdc, Abcd1, Ackr1, Acot13, Adam28, Adcy2, Adcyap1, Adgrg1, Adora2a, Adpgk, ADSS, Anp32b, Aopep, Arid3a, Arnt2, Atf1, Atp5f1e, Atp6ap1, Bmal1, Bola2, Brd2, Btbd3, Btg2,
Ca12, Ccl21a, Cd59a, Cd93, Cdc37, Chd4, Cideb, Cldn5, Cmpk1, Cnpy2, Col4a1, Col4a2, Commd6, Cramp1, Cxxc1, Dbi, Dcx, Dennd5a, Dguok, Dio2, Dipk1b, Dlx5, Dnajc8, Dolpp1, Dpp7,
Dynll1, Dynlt1a, E4f1, Efnb3, Eif2b2, Eif2s3x, Eml5, Enoph1, Eomes, Erdr1x, Ewsr1, Fabp7, Fbxl15, Fbxw4, Fbxw7, Fhl2, Ficd, Fkbp2, Frzb, Fscn1, Gabbr1, Gabrb2, Galnt2, Gdap2, Gipc1,
Gjb2, Glul, Gm10221, Gm7426, Gnai2, Gng2, Golga4, Gstm3, H2aj, H3c2, Hdac7, Hdhd5, Hipk3, Hmgcr, Hmgn1, Hnf1a, Hnrnph3, Hnrnpm, Ifitm10, Igfbp6, Immt, Inpp4a, Inpp5b, Inpp5j, Ins2,
Ints3, Isoc1, Jarid2, Kcnj9, Kcnk1, Kcns2, Klc1, Klf7, L1cam, Lamc2, Lcat, Lpar1, Lpin1, Lrba, Lrig1, Lrpprc, Ly6e, Ly86, Man1b1, Mbd6, Med24, Memo1, Mfge8, Mfsd1, Mgst2,
Mob1b, Mt1, Mtss2, Mycl, Myh7, Nav2, Nek7, Nelfcd, Neu1, Nherf1, Nmb, Nomo1, Npepps, Nptx2, Nsmce3, Os9, Osbpl5, Otud7b, Ovgp1, Papola, Pbx3, Pcbd2, Pcgf2, Pcp4l1, Pdcd2l,
Pfdn2, Pigk, Pla2g4f, Plin2, Polr2c, Pomp, Ppp2cb, Pptc7, Prkag1, Pkd2, Prpf38b, Psmb10, Psmd10, Psme3, Psmg1, Ptpro, Pum2, Pura, Purb, Rab23, Rbfox2, Rdh11, Rdh13, Reg2, Rflnb,
Rgs3, Rnf8, Rps15a, Rps23, Rsu1, Rundc3a, Rxrb, S100a5, Safb, Scd1, Selenbp2, Sem1, Senp6, Serpinf2, Serpinh1, Wbp4, Sgpp1, Sh3bgrl2, Sh3bp2, Skap2, Slc12a5, Slc15a2, Slc32a1, Slc35a1, Slc4a3,
Slco3a1, Slco5a1, Snap23, Snrnp25, Spag7, Spata13, Specc1, Sprr2i, Srsf4, St13, St3gal5, St8sia3, Stard10, Stim1, Stk11, Stk40, Stt3b, Stx4a, Taf10, Tiprl, Tm9sf1, Tmem11, Tmem119, Tmem160, Traf3,
Tspan9, Tssc4, Tubb3-ps1, Twist2, Txndc9, Tyrobp, U2af2, Ubap2, Ube2r2, Ubxn8, Unc50, Uqcrc2, Vip, Vps37c, Wbp1l, Ywhaz, Zbtb17, Zc3h3, Zdhhc14, Zdhhc9, Zfp362, Zfr2, Zmiz2, Zmym4, Zswim7

Gene set: clozapine 2818 mouse GSE6511 sample 2469
Study: GSE6511
